Set: Pyridoxine_NCI-H1573
Species: Homo sapiens
Database: Harmonizome dataset Tahoe Therapeutics Tahoe 100M Perturbation Atlas
Description: Pyridoxine perturbation in NCI-H1573 cell line (Tahoe Therapeutics)
Set type: drug perturbation
Association: gene-drug perturbation associations by differential expression of gene following drug perturbation
Measurement: gene expression by RNA-seq

Increased expression (100):
EGFR THSD4 GRAMD1B PDE4D PITPNC1 SLTM SEMA3C ASPH FNDC3B ITGB1 PTPRM CEMIP ELL2 CYP24A1 ERRFI1 SMAD3 PM20D1 IMMP2L SAMD4A TBC1D22A KCNMA1 GSK3B MCTP1 SHANK2 LMO7
BCAR3 AGAP1 LRP1B VCL HIVEP2 PDLIM5 NPAS2 GPRC5A LRBA TANC2 PHLDA1 LAMC2 HERC4 TNFAIP8 SUMF1 USP34 CES1 OSMR MACF1 NAMPT TSC22D2 LAMA4 ZNF638 VMP1 SIPA1L1
DSCAM SMYD3 GBE1 INTS6 CSNK1A1 CXCL8 EFNA5 MYOF NR3C1 IGF1R DOCK5 TOP1 MAP4K4 MAP3K20 ATP2B1 SPAG9 LGALS12 MAP7 RAD51B NEDD4L FAM13A MYO1E GPC6 VEGFC ITGA2
HSP90AA1 AKAP13 RUNX1 JMJD1C CCSER1 FNDC3A GRB10 PPP6R3 NFKB1 AKAP12 DYNC1H1 TRIO EXT1 MCL1 VPS13B RNF213 ANKRD11 GCLC ARHGAP32 DOCK1 EPAS1 LPP KYNU MYH9 RIMS2

Decreased expression (100):
GAPDH, TMSB10, TPT1, PTMA, ERO1A, FTL, MT2A, SEC61G, NDRG1, RPL35A, RPS3, EIF1, S100A10, EGR1, B2M, RPLP1, CST3, RPS8, CEACAM5, RPL34, S100P, ACTG1, RPS12, RPL37A, RPS24,
RPS27A, AKR1C1, RPL31, HLA-B, RPS25, ATP1B1, PABPC1, RPS23, RPS6, P4HB, MYL12A, CAV1, RPL12, RPL11, RPL8, TRIM56, KRT18, UBC, S100A9, RPS19, RPS27, S100A6, RPLP0, WASF2, HMGA1,
LDHA, IFI6, PRRC2C, SCD, RPS13, RPS29, HDLBP, S100A11, RPL19, CCNI, RACK1, PERP, RPS14, PKM, CIB1, HSPA5, RPS21, GNPDA1, ATF4, SERF2, MKNK2, CSTB, RBPJ, RPL36, AGR2,
RPL9, LAMB3, RPL30, MT1X, RPL32, RPS16, RPL23, UQCRB, WDR45B, H1-0, RPLP2, LRRFIP1, TMEM165, RPS17, KRT7, NACA, SLC38A1, CALM1, GNAS, POFUT4, RAB1A, PFN1, RABGEF1, P4HA1, HSP90B1
